RHOQ
Homo sapiens, Harmonizome dataset CM4AI KOLF21J CRISPRi Gene Perturbation Atlas

ras homolog family member Q. This gene encodes a member of the Rho family of small GTPases, which cycle between inactive GDP-bound and active GTP-bound states and function as molecular switches in signal transduction cascades. Rho proteins promote reorganization of the actin cytoskeleton and regulate cell shape, attachment, and motility. The encoded protein is an important signalling protein for sarcomere assembly and has been shown to play a significant role in the exocytosis of the solute carrier family 2, facilitated glucose transporter member 4 and other proteins, possibly acting as the signal that turns on the membrane fusion machinery. Three related pseudogene have been identified on chromosomes 2 and 14. [provided by RefSeq, Aug 2011] (NCBI Entrez Gene Database, 23433)

Set type: gene perturbation
Association: gene-gene perturbation associations by differential expression of gene A following perturbation of gene B
Measurement: gene expression by RNA-seq

Increased expression (213):
NPIPB9, ITIH4, CAMK2B, OR56A4, CIMIP4, RHOJ, ADTRP, CNTNAP2, RASSF10, MMP10, GJA10, CDKN2B, KCNJ1, PAX7, XCL1, SERPINA11, GLYAT, PCDHB8, ZNF662, TEX13A, FABP1, ABCA6, SCGB3A1, CX3CL1, OR52A5,
FABP4, SHCBP1L, ACOT12, LGALS4, CPLX3, HMX3, SPACA5, KCNU1, TPH1, HOXB2, LMBRD1, BHMT2, MISP, MYOM3, TCAF2, BSX, ZNF556, OR1L6, OR7A17, MROH6, GNG13, ANXA2R, SPMIP1, PTH1R, MCHR1,
LTB4R2, SOHLH1, SCEL, SPRR2F, APOBEC3H, ABCC12, ASB4, CFAP97D1, CBY2, DRC5, PNMA6F, THSD8, LINC02268, SMIM43, CIBAR2, CLEC20A, SEPTIN12, GARIN4, RDH8, KL, DNASE2B, TMEM235, TMEM276-ZFTRAF1, OAS1, PCDHA2,
DNMT3B, BPIFA2, P2RY6, NRN1, IL4, MYH13, ACE2, GDF9, C7, CDKN2C, CREB3L3, C1QTNF9, SEMA3C, C1QL2, HSPB6, FBXL8, RBP4, NCR3, PCDHGB5, SLC6A13, CLRN2, FAIM2, SOSTDC1, SCGB1A1, REG1A,
LMX1A, TOPAZ1, SFTA2, SLC6A20, NPY2R, DRC7, OR11G2, RPA4, KCNK5, MAP3K19, CYP1A1, BPIFB1, GOLGA6D, LHX5, LRRC25, PPP1R14C, DEFB107B, KNCN, RGS11, F2RL3, TCEA3, ZSCAN4, SPATA4, TRPM8, GRAP2,
PLA2G1B, RP1, MSMB, GPR179, PDZRN4, MROH2A, SLC1A2, ZNF598, CRHBP, SAMD7, PRR35, SPINT4, CD226, CYP3A5, MMP13, VPS37C, TGM4, CGB7, SYTL4, RIIAD1, MAGEA12, FCAR, THEM5, ENTPD8, OR52N4,
OR52K1, TMEM156, HTR4, TEX38, ADRA1D, CD33, LDHAL6A, IP6K2, LBHD1, ABCG8, PKP3, NR4A3, MYO7A, RAMP3, TUBB4B, GLIPR1, HLA-DMA, AGBL4, KCNJ10, CYB5D2, KMT5A, TUG1, HPX, TMEM50B, HES2,
SLC6A17, TF, PPP4R3A, FAM229B, SLC67A2, DNAJC30, DCLRE1B, OTOF, DHX15, DDX54, BACE1, MOCS2, LTB, LPAR2, DBH, TSPAN32, FAM229A, PPP2R5E, FAM194C, DMWD, PHACTR2, ASXL2, SELENOT, GUCY1A2, CHPT1,
TMEM9B, ZBTB1, GGCX, CTNND2, EFCAB13, ZNF219, H2AC20, ATAD2B, SULT2B1, ZBTB44, COL6A2, MYT1L, TRIP6

Decreased expression (97):
RAMACL, SLC25A45, EGFL6, RHOQ, ARHGEF25, LOC124904542, SHISA3, POT1, CEL, GLRA1, TBX6, H3C6, KCNH3, BRICD5, MYO1A, TAS2R46, OR52E4, PODNL1, COPZ2, C2orf80, F7, ALPG, PLEK2, GZMM, TLE6,
IFIT2, TRANK1, PARP3, USP26, ASPG, TAL2, CACNA2D4, EDN1, GABRD, POF1B, ITM2A, NPFFR1, ZNF541, AGAP2, TBXA2R, RUFY4, ALOXE3, STRC, CMPK2, PXT1, INTS5, FUZ, CDC6, KIRREL2, BRD3,
TINF2, C18orf32, TIE1, LSM4, IRF8, EGFR, TSPAN33, FMC1, CNTLN, FTH1, EYA3, TOMM5, DPEP3, FDFT1, UBE2D3, SHROOM2, SLC4A11, FGF13, AKT3, ZCCHC18, SLC12A6, ATP2A3, CCDC68, TEAD4, GPAM,
CEBPA, FLOT2, DMRT1, PXDC1, GSN, ANO9, PRIMPOL, BAHCC1, STK40, CRYZ, ZC3HAV1, GET3, DECR1, HACD2, PUS10, ACAP2, MPC2, D2HGDH, AAMP, SPRY3, RBM7, RPS6KA5
